Organism: Homo sapiens
Source: Harmonizome dataset Tahoe Therapeutics Tahoe 100M Perturbation Atlas
Set type: drug perturbation
Association: gene-drug perturbation associations by differential expression of gene following drug perturbation
Measurement: gene expression by RNA-seq

Increased expression (100):
- SEMA3A (semaphorin 3A)
- PDE4D (phosphodiesterase 4D)
- PCDH7 (protocadherin 7)
- NLGN1 (neuroligin 1)
- YAP1 (Yes1 associated transcriptional regulator)
- MMP12 (matrix metallopeptidase 12)
- DCBLD2 (discoidin, CUB and LCCL domain containing 2)
- HMGA2 (high mobility group AT-hook 2)
- SEMA3C (semaphorin 3C)
- DST (dystonin)
- ROBO2 (roundabout guidance receptor 2)
- PPP6R3 (protein phosphatase 6 regulatory subunit 3)
- ITGB1 (integrin subunit beta 1)
- ERC1 (ELKS/RAB6-interacting/CAST family member 1)
- ZSWIM6 (zinc finger SWIM-type containing 6)
- SLC38A2 (solute carrier family 38 member 2)
- CELF2 (CUGBP Elav-like family member 2)
- CALR (calreticulin)
- TENM3 (teneurin transmembrane protein 3)
- PDGFC (platelet derived growth factor C)
- ASPH (aspartate beta-hydroxylase)
- ALDH1A1 (aldehyde dehydrogenase 1 family member A1)
- NFAT5 (nuclear factor of activated T cells 5)
- EHBP1 (EH domain binding protein 1)
- AHNAK (AHNAK nucleoprotein)
- STARD4 (StAR related lipid transfer domain containing 4)
- ZBTB20 (zinc finger and BTB domain containing 20)
- NEBL (nebulette)
- HERC4 (HECT and RLD domain containing E3 ubiquitin protein ligase 4)
- ANXA1 (annexin A1)
- ATP11A (ATPase phospholipid transporting 11A)
- DPYD (dihydropyrimidine dehydrogenase)
- RERE (arginine-glutamic acid dipeptide repeats)
- ANKS1B (ankyrin repeat and sterile alpha motif domain containing 1B)
- HSPA8 (heat shock protein family A (Hsp70) member 8)
- HIVEP2 (HIVEP zinc finger 2)
- CMIP (c-Maf inducing protein)
- CCSER1 (coiled-coil serine rich protein 1)
- MED13L (mediator complex subunit 13L)
- HSP90AB1 (heat shock protein 90 alpha family class B member 1)
- INTS6 (integrator complex subunit 6)
- ZFAND3 (zinc finger AN1-type containing 3)
- NHSL1 (NHS like 1)
- SPATS2 (spermatogenesis associated serine rich 2)
- GSK3B (glycogen synthase kinase 3 beta)
- SPTBN1 (spectrin beta, non-erythrocytic 1)
- VMP1 (vacuole membrane protein 1)
- DYNC1H1 (dynein cytoplasmic 1 heavy chain 1)
- IMMP2L (inner mitochondrial membrane peptidase subunit 2)
- LPP (LIM domain containing preferred translocation partner in lipoma)
- CRIM1 (cysteine rich transmembrane BMP regulator 1)
- HDAC9 (histone deacetylase 9)
- ZNF217 (zinc finger protein 217)
- ZNF638 (zinc finger protein 638)
- AGAP1 (ArfGAP with GTPase domain, ankyrin repeat and PH domain 1)
- TPM3 (tropomyosin 3)
- TRIO (trio Rho guanine nucleotide exchange factor)
- TBL1XR1 (TBL1X/Y related 1)
- PITPNC1 (phosphatidylinositol transfer protein cytoplasmic 1)
- PDE4B (phosphodiesterase 4B)
- ERBB4 (erb-b2 receptor tyrosine kinase 4)
- BIRC3 (baculoviral IAP repeat containing 3)
- ARID1B (AT-rich interaction domain 1B)
- ZNF804A (zinc finger protein 804A)
- RABGAP1L (RAB GTPase activating protein 1 like)
- EDARADD (EDAR associated via death domain)
- CEP112 (centrosomal protein 112)
- NR5A2 (nuclear receptor subfamily 5 group A member 2)
- IGF2BP3 (insulin like growth factor 2 mRNA binding protein 3)
- ARL15 (ARF like GTPase 15)
- ERRFI1 (ERBB receptor feedback inhibitor 1)
- ADGRG6 (adhesion G protein-coupled receptor G6)
- CTNNA1 (catenin alpha 1)
- JMJD1C (jumonji domain containing 1C)
- MPG (N-methylpurine DNA glycosylase)
- WNK1 (WNK lysine deficient protein kinase 1)
- RIMS2 (regulating synaptic membrane exocytosis 2)
- MTAP (methylthioadenosine phosphorylase)
- EEF1A1 (eukaryotic translation elongation factor 1 alpha 1)
- OLR1 (oxidized low density lipoprotein receptor 1)
- LRBA (LPS responsive beige-like anchor protein)
- NRXN3 (neurexin 3)
- ADIPOR2 (adiponectin receptor 2)
- USP34 (ubiquitin specific peptidase 34)
- DOCK1 (dedicator of cytokinesis 1)
- ANKRD17 (ankyrin repeat domain 17)
- DENND5A (DENN domain containing 5A)
- FXR1 (FMR1 autosomal homolog 1)
- EXOC4 (exocyst complex component 4)
- SLC2A3 (solute carrier family 2 member 3)
- ERBIN (erbb2 interacting protein)
- WWOX (WW domain containing oxidoreductase)
- PTGES3 (prostaglandin E synthase 3)
- LRRTM4 (leucine rich repeat transmembrane neuronal 4)
- PRKCE (protein kinase C epsilon)
- NIPBL (NIPBL cohesin loading factor)
- CLTC (clathrin heavy chain)
- TBC1D5 (TBC1 domain family member 5)
- CANX (calnexin)
- MACF1 (microtubule actin crosslinking factor 1)

Decreased expression (100):
- AREG (amphiregulin)
- TMSB10 (thymosin beta 10)
- VIM (vimentin)
- GAPDH (glyceraldehyde-3-phosphate dehydrogenase)
- FTL (ferritin light chain)
- RPL35A (ribosomal protein L35a)
- MYL12B (myosin light chain 12B)
- PTMA (prothymosin alpha)
- HMGA1 (high mobility group AT-hook 1)
- RPL23 (ribosomal protein L23)
- RPS6 (ribosomal protein S6)
- PFN1 (profilin 1)
- RPLP2 (ribosomal protein lateral stalk subunit P2)
- ATP5F1B (ATP synthase F1 subunit beta)
- RPS3 (ribosomal protein S3)
- RPS8 (ribosomal protein S8)
- RPLP1 (ribosomal protein lateral stalk subunit P1)
- RPS12 (ribosomal protein S12)
- RPL37A (ribosomal protein L37a)
- TPT1 (tumor protein, translationally-controlled 1)
- RPS19 (ribosomal protein S19)
- RPS13 (ribosomal protein S13)
- RPS21 (ribosomal protein S21)
- RPS29 (ribosomal protein S29)
- RPL19 (ribosomal protein L19)
- RPS27A (ribosomal protein S27a)
- RPS23 (ribosomal protein S23)
- RPL11 (ribosomal protein L11)
- RPL9 (ribosomal protein L9)
- RPL26 (ribosomal protein L26)
- TUBA1B (tubulin alpha 1b)
- RPL12 (ribosomal protein L12)
- RPS14 (ribosomal protein S14)
- RPL31 (ribosomal protein L31)
- LDHB (lactate dehydrogenase B)
- HSPB1 (heat shock protein family B (small) member 1)
- EGR1 (early growth response 1)
- HSP90AA1 (heat shock protein 90 alpha family class A member 1)
- RPL8 (ribosomal protein L8)
- RPS24 (ribosomal protein S24)
- NUCKS1 (nuclear casein kinase and cyclin dependent kinase substrate 1)
- RPL37 (ribosomal protein L37)
- S100A6 (S100 calcium binding protein A6)
- RPL34 (ribosomal protein L34)
- RPS27 (ribosomal protein S27)
- RPL36 (ribosomal protein L36)
- RPLP0 (ribosomal protein lateral stalk subunit P0)
- ACTG1 (actin gamma 1)
- CNRIP1 (cannabinoid receptor interacting protein 1)
- RPS16 (ribosomal protein S16)
- DKK1 (dickkopf Wnt signaling pathway inhibitor 1)
- RPS17 (ribosomal protein S17)
- GCG (glucagon)
- RPS5 (ribosomal protein S5)
- RPL27 (ribosomal protein L27)
- RPS15 (ribosomal protein S15)
- PA2G4 (proliferation-associated 2G4)
- TOMM20 (translocase of outer mitochondrial membrane 20)
- RPS11 (ribosomal protein S11)
- S100A11 (S100 calcium binding protein A11)
- RPL5 (ribosomal protein L5)
- RPS25 (ribosomal protein S25)
- RPL32 (ribosomal protein L32)
- PHLDA1 (pleckstrin homology like domain family A member 1)
- CHCHD2 (coiled-coil-helix-coiled-coil-helix domain containing 2)
- RPL36A (ribosomal protein L36a)
- TRMT112 (tRNA methyltransferase activator subunit 11-2)
- PCBP2 (poly(rC) binding protein 2)
- RPS10 (ribosomal protein S10)
- RPL28 (ribosomal protein L28)
- S100A10 (S100 calcium binding protein A10)
- RPS20 (ribosomal protein S20)
- RPL38 (ribosomal protein L38)
- COX4I1 (cytochrome c oxidase subunit 4I1)
- CCT6A (chaperonin containing TCP1 subunit 6A)
- TM4SF1 (transmembrane 4 L six family member 1)
- HMGB1 (high mobility group box 1)
- CBX3 (chromobox 3)
- SLC25A5 (solute carrier family 25 member 5)
- RPL15 (ribosomal protein L15)
- RPL27A (ribosomal protein L27a)
- EIF1 (eukaryotic translation initiation factor 1)
- NACA (nascent polypeptide associated complex subunit alpha)
- PSMA7 (proteasome 20S subunit alpha 7)
- TUBA1C (tubulin alpha 1c)
- ATP5F1E (ATP synthase F1 subunit epsilon)
- RAN (RAN, member RAS oncogene family)
- UQCRB (ubiquinol-cytochrome c reductase binding protein)
- RACK1 (receptor for activated C kinase 1)
- RBM25 (RNA binding motif protein 25)
- YBX1 (Y-box binding protein 1)
- BTG3 (BTG anti-proliferation factor 3)
- S100A9 (S100 calcium binding protein A9)
- SMC4 (structural maintenance of chromosomes 4)
- VDAC1 (voltage dependent anion channel 1)
- HLA-A (major histocompatibility complex, class I, A)
- SLC25A3 (solute carrier family 25 member 3)
- UQCRQ (ubiquinol-cytochrome c reductase complex III subunit VII)
- COXFA4 (cytochrome c oxidase associated subunit FA4)
- GNAS (GNAS complex locus)

Gene list: AT7519_A-427
AT7519 perturbation in A-427 cell line (Tahoe Therapeutics)
